PDPR
Homo sapiens, CM4AI KOLF21J CRISPRi Gene Perturbation Atlas, Harmonizome

Up-regulated genes (204):
ABCA4, ABCC12, ACADS, ADGRG1, ADRA1B, AMER2, ANKRD24, AQP4, ATP2B3, ATP8B3, AVPR1A, B3GNT6, BHLHA9, BPI, BRS3, C12orf71, CA8, CAPZB, CATIP, CCDC197, CCDC198, CCR6, CDS1, CELA1, CFAP157,
CFAP65, CFHR3, CHRD, CIMAP1B, CLEC17A, COL25A1, COX7B2, CRISP1, CTSS, CYP2A6, DEPP1, DHFR2, DHRS7B, DNAAF6, DRC5, DTHD1, EEPD1, EIF2B2, EMP2, ENPP6, EPOP, FGD3, FGFBP2, FIGLA, FOLR2,
FOXI3, FOXS1, G6PC1, GABBR1, GABRD, GADL1, GARIN6, GAS2L2, GATA4, GJB3, GMFG, GNAO1, GPR12, GPR83, GUCY1A1, HAO2, HOOK1, HSCB, HTR4, IFFO2, IGSF6, IL12A, IMMT, INSC, IQCF5,
IRAK1BP1, ITPKA, KCNH4, KCNN4, KIF2C, LAPTM5, LGALS12, LILRA6, LMOD3, LOC112694756, LRIT3, LRRC72, MAB21L3, MAJIN, MAP3K15, MAP3K7CL, MEPE, MGP, MICAL1, MIP, MRGPRE, MS4A12, MT3, MTTP, MYBPHL,
NKX2-6, NLK, NPIPB8, NPPB, NRGN, NUTM2A, OAS3, OR13A1, OR14A16, OR1C1, OR2B2, OR2T12, OR51B4, OR8J1, OTC, OTUD7A, PAGE2B, PCDHA7, PDK3, PHF24, PKDREJ, PLCH1, PLET1, PLGLB2, PLGRKT,
PNMA5, POF1B, PRKAA2, PRSS38, PSME3IP1, PTPN22, QRSL1, R3HDML, RAMACL, RD3, REELD1, REV1, RGS13, RHOXF2, RNASEH2B, RORA, RPEL1, RPGRIP1, RSPO3, SEC22A, SEPTIN14, SERPINA12, SFTPB, SGCA, SHOX2,
SLC25A31, SLC26A9, SLC2A2, SLC7A4, SLC9C2, SOAT2, SPATA31A1, SPDYC, SPEM2, SPINK14, SPINK9, SPMIP11, SPOCK1, SPRN, SRARP, STEAP4, STH, STK10, STX11, SYCP2, SYNE3, SYNGR4, SYT15, SYT6, SYT7,
TAOK2, TAS2R13, TAS2R5, TAS2R50, TCP11X2, TLR8, TMED1, TMEM14A, TMEM170B, TMEM270, TNIP3, TP53INP2, TTC24, TWIST1, TXNDC2, USP19, UTS2, VSX1, WDR26, WFDC9, XAF1, XRRA1, ZAP70, ZC3H12D, ZMYM1,
ZNF180, ZNF280A, ZNF610, ZNF648
